Trifluridine_NCI-H1573
Homo sapiens, Harmonizome dataset Tahoe Therapeutics Tahoe 100M Perturbation Atlas

Trifluridine perturbation in NCI-H1573 cell line (Tahoe Therapeutics)

Set type: drug perturbation
Association: gene-drug perturbation associations by differential expression of gene following drug perturbation
Measurement: gene expression by RNA-seq

Increased expression (100):
TXNRD1, CXCL8, HSP90AA1, GRAMD1B, LDHA, SLTM, LAMA4, CYP24A1, STC1, NAMPT, ELL2, PM20D1, FAM13A, PDE4D, LANCL2, SEMA3C, FTH1, CPE, MT2A, ENO1, TES, ERO1A, NR3C1, PHLDA1, TOP1,
ATP2B1, CEACAM5, HSP90AB1, PRRC2C, MKI67, RPS3, NFKB1, AREG, CALM1, SON, ITGA2, TPI1, YWHAZ, RTN4, SMYD3, NFKBIA, IRS2, LRBA, JMJD1C, YBX3, RPLP0, FOXP1, CSNK1A1, ABL2, NFAT5,
GCLC, CEMIP, CHD1, FTL, ARIH1, LGALS12, STAT1, EXOC6B, MBNL1, PRDX1, KTN1, SRGAP1, IMMP2L, EIF2AK2, BLZF1, SYAP1, NAP1L1, TNFAIP8, RICTOR, RUNX1, SIPA1L1, PLOD2, B2M, RIMS2, UBE2D3,
YTHDC1, RAB27B, STAU2, GSTP1, RNF145, TOP2A, NQO1, NR4A3, DOCK5, SIK3, HSPD1, GPAT3, REL, LRP1B, NUCKS1, PFN1, VMP1, GPRC5A, LPCAT2, MACC1, CDC42BPA, RPS12, LRP12, PPIG, PKM

Decreased expression (100):
EGFR, GAPDH, TMSB10, PTPRM, ACTG1, NDRG1, INTS6, AHNAK, S100A10, RPL35A, IGFBP3, HERC4, HSP90B1, TPT1, HSPA5, PTMA, KCNMA1, PATJ, NABP1, SHANK2, ZMYND8, AGAP1, FBXO11, PDLIM5, MCL1,
CAMTA1, KRT8, MYO1D, AGR2, CUX1, KRT7, HDLBP, P4HB, TRAF3, SEMA4B, WASF2, TMTC2, PLEC, H1-0, FLNB, RPL34, KDM3B, ASPH, RPS6, RPS29, SPIRE1, GNPDA1, TNS3, RPS23, LAMC2,
HLA-B, MAML2, ANKRD10, UBC, RAB1A, EIF1, PPIB, RPL31, CAPZA2, CEACAM6, SEC31A, FUS, GOLGB1, CTBP2, POLR2A, RPLP1, CSGALNACT1, LRRFIP1, NR4A1, ATG7, ADAM32, ZCCHC7, RIN2, SEC24D, MYH9,
RPL38, CANX, AEBP2, SMG1, VCL, DDX17, CELSR1, ENO2, RPS25, FNIP1, DLGAP4, AKAP13, CATSPERB, ZSWIM6, GOLGA3, ARHGAP26, GOSR2, AHNAK2, VEGFA, GBE1, RPS27, ARPC2, KRT86, N4BP2L2, SCEL
